# BE-73-KD75_0.1uM

Organism: Homo sapiens
Source: Harmonizome dataset NIBR DRUG-seq U2OS MoA Box Gene Expression Profiles
Set type: drug perturbation
Association: gene-drug perturbation associations by differential expression of gene following drug perturbation
Measurement: gene expression by RNA-seq

Dose=0.1uM, 6-[(7-Nitro-2,1,3-Benzoxadiazol-4-Yl)sulfanyl]hexan-1-Ol, Glutathione-S-Transferase P1 (GSTP1) Inhibitors targeting GSTM2, GSTP1 (Novartis, 9817686)

Increased expression (2):
- PHF24 (PHD finger protein 24)
- NDUFS8 (NADH:ubiquinone oxidoreductase core subunit S8)

Decreased expression (1):
- RPL11 (ribosomal protein L11)

Link: https://pubchem.ncbi.nlm.nih.gov/compound/9817686
